MARK2 (DataSet_04_012)
Homo sapiens, KnockTF

Method: differential expression after knockdown or knockout of a transcription factor or cofactor; direction is not given

Most changed genes, in the source's order (500):
B3GNT8, IGF2, MUC20, POU2F2, LAMA2, L1CAM, PKD1L2, PARP10, BCAR1, RIN3, BCL3, PROM2, RTN4RL2, SHC2, CAMKV, LRRC25, ZBTB20, IYD, CARMIL3, LRRC4B, GPR179, RIN1, DUOX2, PAPPA2, GUSBP3,
GCNT1, DPYS, PRAF2, SSC5D, SHISA4, ZNF358, NPC1L1, MUC4, SSPOP, FLT4, GATA3, HEG1, COL1A1, ROGDI, INHA, DMKN, FCRLA, BCAM, LTBP2, TNFRSF6B, FGD1, CDHR4, CLIP3, CAPN5, H2AC15,
TMEM125, ADAM11, SAP25, PRRT1, RASGEF1C, PDK2, PRRT2, CD72, COL11A2, NPAS2, PHLDA2, HBG2, SPI1, COL6A1, SH2D3C, NRGN, DENND1C, CLDN9, DDX60, LOC100289361, CRTC1, ABCA9, CSF1R, HBQ1, SEMA3B,
RCN3, ABCA10, ITGB4, MASP1, CPA4, EVI2B, PLEKHA6, MGAT5B, PSMA2, PILRA, EYA4, MLXIPL, ZNF628, ATAD3C, VASN, MGAM, SH3TC1, SYN1, CSF3R, GAL3ST1, COL7A1, NCF4, ZNF296, PANX2, KLHDC7B,
OSGIN1, FRY, SIGLEC6, MEIS3, SLC4A8, CDC42EP1, RGS14, TDRD6, ZNF865, FAT3, UNC5C, PRKCE, LENG8, TRIM73, MT1G, CCNJL, DGKI, FBRSL1, ZNF596, TMTC1, NBEA, MVP, TMEM232, COL9A2, PRR22,
NFIC, FLT3LG, C5AR1, NPHS1, PTPRM, TMEM200B, NMT1, CORO1B, DLK2, ATP2A1, EIF4EBP3, CDHR3, ANKRD35, ATP6V0C, TAL2, SP2, ABCC3, SECTM1, MTCH2, LOC113230, VWCE, NKAIN1, IER5L, TRAPPC5, RIPK3,
OTOP2, ABCA2, NPAS1, REXO1, CPNE5, MYO15A, G0S2, ICOSLG, KCTD17, SNORD22, IMMP1L, TANC1, CLEC4M, H2AC18, FAM174C, WFIKKN1, DGCR5, ETV2, PABPN1L, NOS3, KLF5, KLK1, ZYX, HDC, SCAND1,
CT45A2, FSTL4, SPOCK2, HSPB1, ATXN7, LRRC46, CRTC2, COL6A2, H2AC17, GAL3ST4, BIN1, CELF6, PRR4, CREB5, LRP5, DBN1, HLA-C, IRAG1, NR4A3, MAP3K15, YARS2, ASCL1, SYNPO2L, ESPN, KRT13,
FAIM2, LSM5, SLCO3A1, ICAM5, TBX6, GPR137, LGALS3BP, H2AZ1, CIZ1, INSRR, CXCL16, PAX6, ISG20, TPPP3, REEP2, EFEMP2, CLIP2, ALOX5, TICAM1, SNHG5, TG, GRIK5, MIB2, LRRC32, ACVRL1,
PRSS8, CTNNA2, RNF208, FAAH, MXD4, BTBD2, ELF3, CD68, ATN1, ZAP70, LYPD3, JUNB, GABRR2, LPAR2, GLIS2, ZNF524, SNAI1, CCDC85B, SLC6A12, MAFA, PDLIM4, PLEKHN1, MDH1, RPL28, HDAC9,
ANKRD44, ABCB11, CHD5, SIGLEC9, GFPT2, MYO1F, FAM131C, AHNAK2, PRAG1, KGD4, MYL9, CIC, EPB41L4A, LTBP3, SLC23A3, MT1X, LTF, NHERF1, FAM171A2, EEIG1, PLB1, ALDH3B1, CPE, HVCN1, PTGDS,
FOXP4, LAMA4, ZNF541, PRDM12, H3C12, COXFA4L2, DOK2, CATSPER1, LIF, TUBB2B, TNFSF14, TXNRD3, CLCNKA, MRPS26, NDUFB2, OGG1, SPEG, ZNF213, TUBA8, CCDC92, CHKB-CPT1B, PADI4, UQCR11, TNFRSF9, PAK6,
ZNF653, RSPH10B, MXD3, PDLIM2, SLC39A4, ARL8A, SLC4A3, TFAP2E, UBA7, RHPN1, ANKRD24, RELA, DTX2, PPA2, ASB12, TNXB, CYP2E1, UNC119, ALOX12, TMEM8B, EN1, SELPLG, TOM1, CTXN1, SERPING1,
HBD, PTCH2, IMMP2L, C1orf159, PITX1, POLR1B, GRIN1, ASCL2, COL4A2, SOD3, SLC4A4, SF3A1, KIT, PPP1R10, IL33R, LRRTM1, PI16, IRF2BP2, BICDL2, SNAI3, UBTD1, ZNF610, GRIN2D, LDHB, GFAP,
HBA1, TNFRSF14, CMIP, YPEL3, BAIAP2L2, NR3C2, OCLM, EGR3, LY6G6C, IRF7, HMX3, RAB7A, ADAM22, SLC25A26, AKAP4, IL17REL, DNM3, PLA2G12A, RGPD5, ENG, PLAT, GNAZ, PER1, TRPV6, RSPH4A,
PTGES, AMH, ZNF573, PDZK1IP1, SMAD3, PAPPA, RPL31, GRIN2C, LAMP3, MRPS28, YRDC, CASKIN1, PLRG1, TOMM7, ACD, CDH1, C19orf38, ARHGAP33, IL17RE, CT45A5, PRDX1, MAPK8IP2, SLC9A7, MLC1, KCNJ8,
FOSB, MCHR1, JAM2, ZSWIM5, NXPH4, KLHL25, CDKL1, PRR12, NDUFB7, EXOSC3, STK32B, PKD1, CDK18, SH3BP2, ANKRD33, PHLDB3, SGTA, TLX1, MSR1, SLC8A2, EGFL7, TRIM29, C1QTNF6, ZNF836, GSTO1,
SLC25A3, TTYH3, MAGEB4, NOC4L, C1orf56, PTPRN, TRPV5, SAMD10, PAEP, ABLIM3, TBC1D7, MGC16275, HCFC1R1, NR4A1, OIT3, PCOLCE2, DRC3, VSIG10L, ZNF780A, CACNA1A, SLC7A8, NHERF2, TAPBPL, PLPP3, LRP1,
FOSL1, MTCP1, EIF1AX, CD44, KLC3, MDP1, ZDHHC12, SH3GL1, ADK, GBP4, CCRL2, YJEFN3, PRTG, CD276, RASA4, PPP1R16A, YPEL4, SPINT1, KLF7, RBM38, MYT1, WIZ, KIFC2, LIN28A, TPM4,
PRF1, TCF7L2, FPR3, KIF17, SLC41A2, CNIH2, DHX58, MIR17HG, MGAT4A, CD19, PIGF, CRISPLD2, CYP11A1, MIA, SRRM5, RASGRP4, CFP, DISP2, LGI4, CNTD1, MSH4, TPP1, RTN4R, PRDX3, PODNL1
